Set: A549 ZM 447439 1ΜM 72H
Species: Homo sapiens
Database: Enrichr library Sciplex Drug Perturbation Signatures 2025
Set type: genes differentially expressed after treatment with a drug or compound
Resource: https://jaspar.elixir.no/

Up-regulated or higher (500):
FHIT, SLC38A2, KAT6A, NR1D2, RIN2, UBE2H, ATP6V0A1, TGIF1, NTS, FBXL20, HIBADH, ROCK2, HIF1A, MTDH, COP1, CSNK1G1, GATAD2A, PPIG, TIGAR, SLC22A23, PCDH9, EPC2, RBMS1, SLC25A16, RARRES1,
ADCY9, GDA, PALLD, COL4A3, RASAL2, KIF21A, LDLRAD4, CST3, C1D, PLCD3, CD63, MAP7, RHPN2, AGO3, NCOA1, ATP1B1, MEGF9, CAPN2, CREBBP, OSGIN1, DCAF10, SLC7A7, BCAT2, NFAT5, PTPRK,
IKBIP, RABGEF1, MYO6, TM4SF20, SERPINB1, GRIN2B, PTPN3, HMOX1, CNNM2, YWHAZ, BCL2L1, MB21D2, ERC1, ABCC4, DDX42, BLTP1, APPBP2, PAQR5, AKAP10, HERC4, ATXN2, ARHGAP42, PIK3C2A, RPS6KA3, FER,
PAPPA, ALCAM, CADM2, VTI1A, IFT81, CACNB2, C2CD3, ANKRD44, YAP1, GALNT1, MAP3K8, PPP4R3A, CORO1C, ENAH, HECTD1, MAML2, TAPBP, THSD7A, TPD52L1, FGL1, MKLN1, CPNE4, BAZ2B, MAML3, FILIP1,
ITGB5, ASAP1, SLC7A11, ARID2, NTN4, USP53, PLCE1, FGD6, OSBPL9, LOC102724023, GCNT3, RAB10, MALT1, CHGB, TACC1, TANC2, NPAS2, TNPO3, EXOC6B, JUN, UGDH, IL18, BAX, CBFA2T2, NR5A2,
FAM234A, EPAS1, SLC20A1, GNE, ALDH18A1, ANXA4, AOPEP, LRP8, HOMER2, TDP2, CHKA, SETBP1, MAPK1IP1L, RRAGB, ABTB3, SFTPA2, SCAF11, SYT1, VASP, GTF2H1, MAST2, NT5C2, KLF7, SPAG9, THSD4,
LPP, ZDHHC7, ABCC3, ATP2A2, TPM4, DYNC1LI2, USP36, ARHGAP18, RAPH1, PIKFYVE, DYRK1A, BASP1, GEN1, PTTG1IP, PHLPP2, AFF1, TXNRD1, GPR39, RALGAPA2, MYO1B, GOLGB1, LRP5, HNRNPA2B1, ARHGAP26, STAT3,
MGLL, NFIB, LRMDA, SPINT2, SLC5A11, TOR1AIP1, FAM177A1, ARHGAP5, CAMTA2, FBXL17, ABCC2, ABCC1, RALGAPA1, PTPN4, ZNF532, PRCP, NDUFAF6, IDI1, AGO2, ANK3, SIPA1L3, EPB41L1, PARD6B, FEZ2, NUMB,
ADAM9, ALPK2, SLC7A5, MAP3K5, FERMT2, HIP1, GRAMD1B, SQSTM1, LHFPL2, PRKD2, ACSL3, ST8SIA4, ITPR1, PATJ, PTPRF, RIOK3, CLIP2, ALDH1A1, CLTA, METTL23, AUTS2, FMNL2, NAMPT, CNNM1, EFNA5,
ZNF254, TAF2, BICD1, ERRFI1, LTBR, PPM1H, MFSD6, DHRS7B, RASEF, MRTFA, C1S, NQO1, LDLR, ABLIM1, DRAM1, ITGAV, EPDR1, ATP8B1, LIPH, PAWR, PSME4, PREPL, ABL1, USP9X, SOX4,
AFF4, QRICH1, SERPINE1, MTHFD1L, PLA2G4A, AMIGO2, YWHAG, TAOK3, NECTIN2, TGFBR3, TMTC2, ZMYND8, LTBP1, SPATS2, TNPO1, PEAK1, SPIRE1, CEACAM1, EIF4A1, SEL1L3, SLC25A43, NFKBIZ, ARHGAP24, PLPP1, DNAAF9,
SOS2, NR4A2, KANK1, LMCD1, TNS3, ASPH, KDM5B, RARS1, SLC25A3, CASC3, PON2, RAB1A, CDH17, ESYT2, SETD7, NUAK1, MAN1A2, PTPRM, CDC42BPA, ASH1L, CPEB2, GPATCH2, SIRT2, TMC7, C5,
RERE, AKR1B1, EPS8, RHOBTB3, TNFRSF10D, SCFD1, PGM2L1, IRF2, CDK8, SH3KBP1, CELSR1, TMEM127, HMGCS1, GSR, ARHGAP9, RBPMS, ACACB, FBXO34, ATXN10, PLCB4, TEAD1, NUAK2, ANKS1B, CAPN8, NR3C1,
PDXK, LAMB1, FRMD3, NRG1, KTN1, PTP4A1, SLC30A9, VPS13A, APP, PCYOX1, TMEM135, SAMD4A, CUX1, ZMAT4, RNF145, SMAD2, CYRIB, SLTM, GLS2, NLN, CSNK2A2, MEF2A, SLC25A26, SLC2A13, NR4A1,
PGPEP1, CYTH3, GMCL1, CASK, EGFR, HEATR5A, FOXO1, TNFSF15, FOCAD, RNF19A, PCSK5, MPZL1, TCP11L2, MBTPS1, PPP2R5E, BMPR1B, N4BP1, MINDY2, CSNK1D, HAVCR1, TMEM144, MYO1D, CLIP1, FOSL1, MYO9A,
LAMB3, SPATA6L, REV3L, STK38, B4GALT1, ARHGAP32, KIAA0319, RTF1, MYOF, AHI1, CUL3, UBAP1, ERC2, SREBF2, SPECC1, FGA, ODR4, ZMAT3, MDM2, SLC38A7, ATRAID, EPHX1, TCP11L1, WWTR1, GPC6,
SNX3, HNRNPLL, PCDHB16, MFHAS1, TANK, PLEKHM1, LPGAT1, MICU1, CA12, ABL2, IL1R1, PRKAR1B, PROC, NBDY, FAM107B, CPEB4, REEP3, FOSB, HKDC1, PROCR, STK17A, ARSD, SAMD5, FYB1, GCC2,
ANKRD11, JUP, NRAS, CXXC1, PLCB1, NCEH1, ARL15, ELL2, MUSK, DNAH14, PICALM, MATN2, RAPGEF2, TLE4, PLD3, LMTK2, BMP6, VPS54, JMJD1C, TMBIM6, FN1, MIPEP, MFF, STK39, GSK3B,
NBR1, PCSK6, CP, TNFRSF10B, ZYG11B, IGSF11, PLS3, SCAMP5, AKR1C1, BICDL1, FAM169A, CLU, PM20D1, VPS13C, MED27, GRAMD1A, TSC1, TIMP1, CNKSR3, ETFA, CTSD, CORIN, EDARADD, AKR1B10, ZKSCAN1,
PTGR1, ETF1, PTPRJ, TMEM117, EGLN1, CAMK2D, HSPG2, NINL, PLEKHH2, TBC1D4, TPT1, DOCK5, LGSN, SLC35F3, IRAK2, PERP, RPS27L, NT5DC3, PHLPP1, SLC5A3, GNA13, PRICKLE2, CNTN1, IDE, CACNA1D

Down-regulated or lower (500):
ABCA3, ABR, ACACA, ACAP2, ACTG1, ACTN4, ACTR2, ADGRG6, AGAP1, AGR2, AHCYL2, AK1, AKAP12, AKR1C2, AKR1C3, ALDH3A1, ALDH3A2, AMBRA1, ANAPC11, ANAPC5, ANKRD27, ANP32A, ANXA1, ARHGAP11B, ASAP2,
ASPM, ATAD5, ATG7, BAZ1B, BAZ2A, BCAR3, BIRC6, BLM, BNIP3L, BRCA1, BRCA2, BRD10, BRI3BP, BRIP1, BSG, BTBD7, C1QBP, CABIN1, CACNA2D1, CALU, CAMKMT, CAPNS1, CARMIL1, CCAR1, CCDC57,
CCT3, CCT4, CCT7, CDC25C, CDC27, CDC42EP4, CDKAL1, CEACAM6, CEMIP, CENPF, CENPK, CENPP, CEP128, CEP170, CEP85L, CERS6, CLEC16A, CLPTM1, CLSPN, CLYBL, COMMD1, COMMD10, COMT, COX8A, CPLX2,
CRADD, CSDE1, CTDSPL2, CYB5B, CYP24A1, DCAF7, DCAKD, DCBLD2, DDX46, DDX56, DENND4C, DENND5B, DIAPH1, DIAPH3, DIP2B, DIS3L, DIS3L2, DLGAP3, DMXL2, DNAJC5, DNM2, DPM1, DTL, DTNB, DUSP16,
DYNC1H1, EBF1, ECPAS, ECT2, EDF1, EEF1D, EIF3K, EIF4G1, EIF4G2, EIF5B, EML4, ENO1, EPN2, ERCC3, ERCC6L2, ERGIC1, EVA1C, EXT1, EXT2, EYA4, EZR, FAF1, FAF2, FAM168A, FANCI,
FBXO17, FBXW7, FCGBP, FKBP5, FLNA, FLNB, FNDC3B, FOXK1, FTL, GAPDH, GART, GFPT1, GGA2, GINS1, GLI2, GMPS, GNA12, GNPDA1, GOLGA3, GOT2, GPC1, GPR135, GRB2, GULP1, H4C3,
HACD3, HADHA, HDAC4, HDAC8, HDGFL3, HDLBP, HELLS, HNRNPC, HNRNPM, HP1BP3, HSP90AA1, HSP90AB1, HSP90B1, HSPA9, HSPB1, IARS1, IBTK, IGF2BP3, IGFBP3, IGFBP4, IKBKB, IL6ST, ILF3, IMMP1L, IMMP2L,
INTS7, IP6K2, IQGAP1, IQGAP2, KDELR1, KDM2A, KDM5A, KIF13A, KIF14, KIF18B, KIF4A, KLF3, KMT2C, KPNA4, KPNA6, KPNB1, KRT18, KRT19, KRT7, KRT8, KRT81, KSR1, KYNU, LARP1, LARP4B,
LASP1, LGR4, LOC112694756, LRIF1, LRP1B, LUC7L3, MACROD2, MAP2K2, MAP2K5, MAP3K20, MAP3K3, MAP4, MAP4K5, MARK3, MEIS3, MELK, METTL15, MGST1, MICAL3, MKI67, MLLT3, MON2, MORC4, MPG, MRPL13,
MRPS27, MRTFB, MTCL2, MTUS1, MUC5AC, MUC5B, MYCBP2, MYO10, MYO1E, MYO9B, MZT2B, NABP2, NAP1L1, NBAS, NBEA, NCAPD2, NCOA2, NCOA3, NCOR2, NF1, NFIA, NIPBL, NKAIN3, NMT1, NRCAM,
NRF1, NSD2, NUCKS1, NUFIP2, NUMA1, NUP160, NUP88, OGDH, ORC3, OS9, OSBPL10, P4HB, PA2G4, PABPC1, PAICS, PAK4, PAN3, PARD3, PARN, PBX1, PCGF5, PCNX2, PDE10A, PDE4B, PDE4D,
PDE7B, PDE8A, PDIA3, PDIA6, PDLIM5, PDS5A, PDS5B, PDSS1, PFN1, PGK1, PHACTR4, PHF14, PIK3CB, PITRM1, PKM, PKN2, PKP4, PLCH1, PLD5, PLEC, PLEKHA5, PLEKHA7, PLEKHM3, PMEPA1, POGZ,
POLR2A, PPIP5K2, PPP1R9A, PRC1, PRDX5, PRELID2, PRKCA, PRKCSH, PRKDC, PRPF3, PRPF40A, PRR11, PSD3, PSMB7, PSMD1, PSMD12, PSMF1, PTEN, PTK2, R3HDM1, RAB11FIP3, RAB3GAP1, RAB3GAP2, RAB6A, RABEP1,
RABGAP1L, RABL6, RACGAP1, RAI1, RANBP17, RANBP2, RBFOX3, RBL1, RBM47, RBMX, RNASE12, RNF213, RNF43, RNGTT, RPH3AL, RPL10A, RPL13A, RPL15, RPL18, RPL19, RPL23A, RPL27, RPL27A, RPL28, RPL30,
RPL32, RPL37A, RPL7, RPL8, RPLP0, RPLP1, RPLP2, RPS11, RPS14, RPS16, RPS19, RPS2, RPS20, RPS24, RPS27A, RPS29, RPS3, RPS5, RPS6, RPS6KB1, RPS8, RPSA, RPTOR, RRBP1, RSL1D1,
RUVBL2, S100A6, SAE1, SCD, SCN9A, SDC1, SEC23A, SEMA4B, SEPTIN6, SET, SETD5, SF3B3, SFPQ, SHANK2, SLC12A2, SLC22A3, SLC25A12, SLC25A2, SLC38A1, SLC38A10, SLC39A6, SLC3A2, SLC7A6, SLX4IP, SMARCC1,
SMC5, SMYD4, SND1, SNRPB, SNRPD2, SPG7, SPTBN1, SRRM2, ST6GAL2, STAU2, STIL, STRBP, SUCLG2, TBC1D5, TBL1X, TBL1XR1, TCF12, TCF7L2, TENT2, TFDP2, TGFBR2, THADA, TKT, TLK1, TLN1,
TMEM131, TMEM245, TMOD3, TMPO, TMSB10, TOP2A, TPD52, TPI1, TPM3, TPR, TPX2, TRA2A, TRIM28, TRPM7, TSPAN14, TTC17, TUBA1B, TUBB, TUBB4B, UBA2, UBAP2, UBB, UBE2D2, UBE2E3, UBE2R2,
UBE3C, UBL4A, UBN2, UBTF, UBXN4, UEVLD, UIMC1, UNK, USP22, USP24, USP3, USP32, USP47, VCAN, VCL, VIM, VPS13B, VPS72, WAPL, WDR20, WDR33, WDR62, WDR82, WWC1, WWOX,
XPO1, XPO7, XRCC5, YY1, ZC3H3, ZCCHC7, ZCCHC8, ZDHHC17, ZFC3H1, ZFP36L2, ZMIZ1, ZNF106, ZNF146, ZNF148, ZNF207, ZNF260, ZNF398, ZNF586, ZNF618, ZNF638, ZNF787, ZNRF3, ZP3, ZSWIM6, ZXDC
